CRCGN015_MCF10A.TP53.M_24H:D19
Homo sapiens, Harmonizome dataset Carcinogenome Chemical Perturbation Carcinogenicity Signatures

coumophos 97.26 um perturbation at 24 h in MCF10A.TP53.M (Carcinogenome)

Set type: small molecule perturbation
Association: gene-small molecule perturbation associations by differential expression of gene following small molecule perturbation
Measurement: gene expression by L1000 assay

Increased expression (5):
TIMM17B RALA MMP1 EDEM1 DENND2D

Decreased expression (10):
HMGCR, BACE2, MAPKAPK3, SLC2A6, INTS3, KDM3A, HIF1A, TIPARP, ADRB2, PIK3C2B
